Organism: Homo sapiens
Source: Enrichr library LINCS L1000 Ligand Perturbations
Set type: genes differentially expressed after treatment with a ligand
Resource: https://clue.io/

Up-regulated or higher (152):
ADAMTS1, AKAP12, ANPEP, AOX1, AREG, ARHGEF6, ARMCX2, ATF3, ATG101, BCL10, BHLHE40, BTG2, C2CD2, CCND1, CDC25A, CDKN1A, CEP170, CKS2, CSGALNACT1, CSGALNACT2, CTSB, CXCL8, DHRS2, DIRAS3, DKK1,
DLC1, DTL, DUSP1, DUSP2, DUSP4, DUSP5, DUSP6, DYRK3, EFHD2, EGR1, EGR2, EGR3, EIF5, EMP1, EREG, ESRRG, ETV1, F2RL1, FABP5, FASTKD5, FOS, FOSB, FOSL1, GINS2, GNAS,
GOLT1B, HBEGF, HES1, HSPH1, ID1, IER2, IER3, IGHM, IL13RA2, IL27RA, INHBA, INPP4B, JMJD6, JUN, JUNB, KCNJ15, KCTD5, KLF10, LIF, LTBP2, LXN, MAFF, MCL1, MEX3C, MGP,
MICAL2, MIR22HG, MT1E, MT1F, MT1G, MT1H, MT1HL1, MT1X, MT2A, MTF2, MYC, NAB1, NEDD9, NELL1, NPTX1, NR4A1, NR4A2, NR4A3, NRIP1, NRIP3, NUP58, NUP98, PCNA, PDE4B, PDGFA,
PHLDA1, PHLDA2, PKIA, PLAT, PLAUR, PLK3, PMEPA1, PNP, PPIF, PPP1R15A, PTGS2, PWP1, RBBP8, RCAN1, RGS1, RGS4, RRS1, S100A2, SERPINE1, SERTAD2, SFRP1, SIK1, SIRT3, SLC20A1, SLC30A1,
SLC43A3, SMURF2, SPATS2L, SPRY2, SPRY4, SRGN, STAT1, STC1, STK17A, STX1A, TBPL1, TBX2, TCIM, TDG, TFPI, TFPI2, TGFBR2, THBD, TM4SF1, TNFRSF10B, TNFRSF12A, UAP1, UBR7, USP12, YRDC,
ZFP36, ZMYM2

Down-regulated or lower (160):
GAS1, MGST3, DHRS3, DPT, ACKR3, PAX6, PON2, EPHB3, CLU, ETNPPL, NT5DC2, MAGED1, PDGFD, SCGB1D2, PBX1, RBM6, ANGPTL2, LIMCH1, LAMP1, HACD3, APOD, OGT, PRPF6, DDIT4, DDX17,
DSP, PTP4A3, WSB1, RARRES2, HMG20B, TPD52L1, MAN2A1, HLA-G, CD1D, FARP1, SOX4, LAPTM4B, CDKN1B, GJA1, NEAT1, NBPF10, ACTR2, S100P, GPR37, SMYD3, OSR2, ZNF292, MTMR11, ANXA4, CNPY3,
SCD, DAPK1, PLPP2, MAP7, LRRC15, BLTP2, PSAP, PDE4DIP, DDAH2, CXCL11, B4GALT1, WNK1, CA2, MFAP5, GOLM1, ZNF395, ASNS, CYP1B1, MCOLN1, IGFBP2, GALNT7, PGAM1, ASPN, EFHD1, HMGN5,
PILRB, GSTZ1, EFEMP1, ABCC4, MEIS2, CFB, ALDH3A2, PTN, HCFC1R1, NFKBIA, CD24, HSPA2, ADCY2, SELENOP, CDH11, TMEM14A, ERBB4, FZD7, S100A14, SLC12A7, MYRF, SULF1, PLXNB1, SH3BGRL, DAAM2,
H2AC6, RIPOR2, TFF1, PEG3, CD163, STAB1, TRIM2, SLC6A8, BEX1, RAD23B, S100A8, EPHX1, SCGB2A2, ADH1B, COL4A5, PLPP3, FBLN1, SLC1A3, MKNK1, COL2A1, NQO1, MFAP2, PEG10, ABHD4, FADS2,
COLEC12, TM4SF4, PTK7, FGFR2, TPM4, BAMBI, PYGL, NDRG2, NUPR1, HOXA5, TBL1X, FSD1, RASSF2, PSMB8, VGLL1, FNBP1, CPE, COL11A1, SULT1A1, ENPP4, GABRP, SPINT2, TPP1, LAMP2, COL1A1,
PERP, EZR, CRABP2, GAS6, MOBP, VTCN1, SHTN1, SLAMF1, PBXIP1, TWIST1

Gene list: TGFA-HS578T
